# pimozide-7132

Organism: Homo sapiens
Source: Harmonizome dataset CMAP Signatures of Differentially Expressed Genes for Small Molecules
Set type: small molecule perturbation
Association: gene-small molecule associations by differential expression of gene following small molecule perturbation
Measurement: gene expression by microarray

Increased expression (98):
TMT1A SLC37A4 GATA3 FER1L4 NIPBL SLC17A5 HDAC9 PGAP1 NLRX1 PMAIP1 PDGFB C11orf71 SMURF1 PGPEP1 SYT1 HMGCS1 SAMD9 EML3 SLC48A1 HERC6 ZNF467 EFNA5 GLG1 CYP26B1 MFSD11
OAS2 CXCL8 H2AX SBNO2 ABCA7 HINFP KLF6 NDE1 CLEC2B ZNF75D CPAP ITGB3 GOLGA2 DTX2 HSPA6 IFI44 ZFPL1 TSPAN1 DNAJB9 CD40 LRRFIP1 FXYD3 BCAS3 PLXNB1 HIPK3
RABEP1 SHPK PNPLA4 SULT1A1 YY2 RGS14 PEX5 CD58 EGFR ERN2 SRD5A3 SPARC HERPUD1 KLHL24 EGF MFHAS1 ESR1 CYBA NPM3 INPP5B DGCR8 ATF3 COPA SOS2 MX1
OASL TIMM10B AKR1C3 SMPD2 CXCR4 OAS1 GK ANG HAPLN1 NUPR1 TRAPPC10 CTDP1 IFIT3 ATP6V0E1 CXCL2 DTNA HOMER3 TRIB3 IFIT2 WNT7A SSH3 CYB561 IFIT1

Decreased expression (99):
- EEF2KMT (eukaryotic elongation factor 2 lysine methyltransferase)
- CHST10 (carbohydrate sulfotransferase 10)
- FCHO1 (FCH and mu domain containing endocytic adaptor 1)
- HIVEP1 (HIVEP zinc finger 1)
- POLR1B (RNA polymerase I subunit B)
- RBL1 (RB transcriptional corepressor like 1)
- ANKFY1 (ankyrin repeat and FYVE domain containing 1)
- MOB3B (MOB kinase activator 3B)
- WDR41 (WD repeat domain 41)
- TGIF2 (TGFB induced factor homeobox 2)
- ATP8B1 (ATPase phospholipid transporting 8B1)
- FHOD3 (formin homology 2 domain containing 3)
- TEAD3 (TEA domain transcription factor 3)
- MYNN (myoneurin)
- PTTG3P (pituitary tumor-transforming 3, pseudogene)
- PPP3R1 (protein phosphatase 3 regulatory subunit B, alpha)
- ODF2 (outer dense fiber of sperm tails 2)
- C1orf35 (chromosome 1 open reading frame 35)
- EHHADH (enoyl-CoA hydratase and 3-hydroxyacyl CoA dehydrogenase)
- FAM86B1 (family with sequence similarity 86 member B1 (gene/pseudogene))
- ARHGEF28 (Rho guanine nucleotide exchange factor 28)
- NECTIN2 (nectin cell adhesion molecule 2)
- SNORA21 (small nucleolar RNA, H/ACA box 21)
- NEAT1 (nuclear paraspeckle assembly transcript 1)
- GAB2 (GRB2 associated binding protein 2)
- RCC1L (RCC1 like)
- LZTR1 (leucine zipper like post translational regulator 1)
- SLC25A22 (solute carrier family 25 member 22)
- SLC41A3 (solute carrier family 41 member 3)
- MYLK (myosin light chain kinase)
- TRIM26 (tripartite motif containing 26)
- RECQL4 (RecQ like helicase 4)
- MAST3 (microtubule associated serine/threonine kinase 3)
- SLTM (SAFB like transcription modulator)
- RPS6KB2 (ribosomal protein S6 kinase B2)
- TMOD3 (tropomodulin 3)
- POLR3D (RNA polymerase III subunit D)
- CRIP1 (cysteine rich protein 1)
- HOXC10 (homeobox C10)
- MOGS (mannosyl-oligosaccharide glucosidase)
- KRT8P12 (keratin 8 pseudogene 12)
- CBR4 (carbonyl reductase 4)
- SLC67A1 (solute carrier family 67 member 1)
- BCL9 (BCL9 transcription coactivator)
- SMG1 (SMG1 nonsense mediated mRNA decay associated PI3K related kinase)
- AAAS (aladin WD repeat nucleoporin)
- ATAD5 (ATPase family AAA domain containing 5)
- ANKEF1 (ankyrin repeat and EF-hand domain containing 1)
- ACTR8 (actin related protein 8)
- TIMM50 (translocase of inner mitochondrial membrane 50)
- THBS3 (thrombospondin 3)
- ASS1 (argininosuccinate synthase 1)
- OR7E156P (olfactory receptor family 7 subfamily E member 156 pseudogene)
- EVPL (envoplakin)
- ZNF787 (zinc finger protein 787)
- ST6GALNAC2 (ST6 N-acetylgalactosaminide alpha-2,6-sialyltransferase 2)
- TBC1D10B (TBC1 domain family member 10B)
- CCNJL (cyclin J like)
- STK16 (serine/threonine kinase 16)
- METTL25B (methyltransferase like 25B)
- PTK7 (protein tyrosine kinase 7 (inactive))
- THRAP3 (thyroid hormone receptor associated protein 3)
- USP6NL (USP6 N-terminal like)
- PACSIN3 (protein kinase C and casein kinase substrate in neurons 3)
- TRAIP (TRAF interacting protein)
- MFSD12 (major facilitator superfamily domain containing 12)
- FHOD1 (formin homology 2 domain containing 1)
- NCS1 (neuronal calcium sensor 1)
- SLC12A6 (solute carrier family 12 member 6)
- GNAZ (G protein subunit alpha z)
- NXPE3 (neurexophilin and PC-esterase domain family member 3)
- MON1B (MON1 vesicular trafficking associated B)
- NFIX (nuclear factor I X)
- TGS1 (trimethylguanosine synthase 1)
- BCL2A1 (BCL2 related protein A1)
- WWC2 (WW and C2 domain containing 2)
- BCL11B (BCL11 transcription factor B)
- CHST11 (carbohydrate sulfotransferase 11)
- TMEM267 (transmembrane protein 267)
- ROGDI (rogdi atypical leucine zipper)
- AHDC1 (AT-hook DNA binding motif containing 1)
- FANCE (FA complementation group E)
- HELLS (helicase, lymphoid specific)
- GSR (glutathione-disulfide reductase)
- BAX (BCL2 associated X, apoptosis regulator)
- FGD1 (FYVE, RhoGEF and PH domain containing 1)
- IL4R (interleukin 4 receptor)
- ZNF813 (zinc finger protein 813)
- ACTMAP (actin maturation protease)
- UNKL (unk like zinc finger)
- ENTPD5 (ectonucleoside triphosphate diphosphohydrolase 5)
- GRWD1 (glutamate rich WD repeat containing 1)
- RINT1 (RAD50 interactor 1)
- HIRA (histone cell cycle regulator)
- NHLRC2 (NHL repeat containing 2)
- NOL6 (nucleolar protein 6)
- RAB4B (RAB4B, member RAS oncogene family)
- SKA1 (spindle and kinetochore associated complex subunit 1)
- PRMT7 (protein arginine methyltransferase 7)
